# GSE246053_1_v_2_hnf4a_mouse

Organism: Mus musculus (genes given as human orthologs)
Source: Harmonizome dataset RummaGEO Gene Perturbation Signatures
Set type: gene perturbation
Association: gene-gene perturbation associations by differential expression of genes across RNA-seq samples from NCBI GEO
Measurement: gene expression by RNA-seq

liver wt pbs vs liver ko il6 hnf4a (RummaGEO, )

Increased expression (947):
AAAS ABCC5 ABCE1 ABLIM1 ACIN1 ACOT9 ACSL4 ACTL6A ACTN1 ADNP2 ADPGK ADPRH ADPRHL1 ADSL AEN AFG2B AGTPBP1 AK1 AKT1 ALG8 ALKBH1 ALKBH2 AMBP ANKRD23 ANKRD40
ANKRD49 ANO1 ANO10 ANP32B ANP32E ANPEP ANXA2 AOC2 AP2A1 AP2B1 AP3S2 APAF1 APEX1 API5 APOBEC3H APP ARF3 ARF5 ARFIP1 ARGLU1 ARHGDIA ARL2BP ARMC12 ARMCX3 ARSB
ARV1 ASB6 ASH2L ASXL1 ATF6 ATIC ATP11A ATP1B2 ATP6V1H ATXN10 B3GAT3 BACE1 BAIAP2 BANF1 BBS5 BCAM BCLAF3 BECN1 BICC1 BOP1 BRD8 BRI3BP BSG BTBD1 BTF3
BUB3 BZW1 C10orf88 C18orf54 C2CD3 C9orf72 CAAP1 CACNA1C CACNA1H CALM1 CASP2 CATSPER2 CC2D1B CCDC125 CCDC159 CCDC9 CCDC9B CCL25 CCND1 CCNG1 CCNL1 CCRL2 CCT2 CCT3 CCT4
CCT5 CCT7 CCT8 CD9 CD93 CDC16 CDC23 CDC25A CDC34 CDC42 CDK5RAP3 CDKL3 CDKN1A CEP120 CEP170 CFAP418 CFL1 CHAMP1 CHD9 CHEK1 CHKB CHMP4C CIDEA CINP CKS1B
CLASRP CLCF1 CLCN1 CLK2 CLPB CLU CNBD2 CNKSR3 CNOT10 COA3 COG1 COL11A2 COL20A1 COPA COPG1 COPS3 COX15 COX17 COX19 COX5B COX6B2 CPOX CPQ CPSF7 CPT2
CRAT CREG1 CRIP2 CRTAP CRTC1 CRYZL1 CSDE1 CSRP1 CSTB CSTF2 CTNNB1 CTPS1 CTPS2 CTR9 CTSD CTTN CTU2 CUEDC2 CXCL17 CYSTM1 CZIB DCAF13 DCP1B DCUN1D2 DDIAS
DDIT4L DDOST DDR1 DDX1 DDX28 DDX39B DDX42 DDX47 DDX49 DDX51 DDX54 DDX56 DENND6B DHX29 DHX37 DIMT1 DIS3 DLGAP4 DLK1 DNAH1 DNAJC1 DNAJC10 DNAJC12 DNAJC2 DOT1L
DPH5 DPH6 DRG1 DTNB DTX3 DTX4 DTYMK DUS2 DUS3L DYNLL1 DYRK3 EARS2 EBNA1BP2 ECD ECH1 ECHDC2 ECT2 EDA2R EDEM2 EEF1B2 EEF1D EFCAB8 EFTUD2 EHD4 EIF2B3
EIF2B4 EIF2D EIF2S1 EIF3B EIF3D EIF3G EIF3M EIF4A1 EIF4A3 EIF4ENIF1 EIF4G3 EIF5A EIF5B ELAC2 ELAPOR1 ELF3 ELOB ELP2 EMC2 EMP2 ENC1 ENO4 EPB41 EPDR1 EPHX1
EPS15L1 ERCC4 ERCC5 ERH ERLN ESR1 ETS2 ETV4 EWSR1 EXOC4 EXOSC10 EXOSC4 EXOSC8 EXOSC9 EYA3 FAM110A FAM133B FAM185A FARSA FASTKD4 FBXO44 FBXW9 FEN1 FGFR1 FKBP15
FKBP1A FLCN FLRT1 FNBP1 FNDC3B FNDC4 FOXN2 FOXP4 FSTL3 FTSJ3 FUCA1 FYRD1 G3BP1 GABRB2 GADD45B GADD45G GALNT2 GALNT7 GAR1 GATAD2B GC GCKR GLB1 GLG1 GLMP
GLUL GLYR1 GMPS GNL3 GNL3L GON4L GPATCH2L GPN1 GPR108 GPRASP1 GPRIN2 GPS1 GPX3 GRAMD1A GRAMD1B GRHL1 GRHPR GRIA3 GRN GRPEL1 GRWD1 GSDME GTF2H3 GTF3C1 GTPBP6
GTPBP8 GTSE1 GUCA2A H1-10 H3-3A HABP2 HACD2 HACD3 HADHA HCFC1R1 HEATR3 HGH1 HK2 HMCES HMCN2 HMG20A HMGN2 HNF4G HNRNPA0 HNRNPA1 HNRNPH1 HP1BP3 HSDL2 HTRA3 IBA57
IDH3G IDUA IGDCC4 IGSF8 ILF3 IMPA2 IMPDH1 INKA2 INO80E INTS11 INTS7 IPO4 IPO5 IPO9 IQCK IRAK1 IRAK1BP1 IRAK3 ISY1 ITGA2 ITIH2 ITIH3 JAM2 JCAD KBTBD8
KCNAB3 KCNK16 KDM1A KDM2A KIF2A KLC1 KLF10 KLF11 KLHL26 KMT2A KMT5B KPNB1 LANCL1 LAS1L LBP LENG8 LEPR LGI3 LHX6 LINS1 LMNA LRRC39 LRRC41 LSM14A LSM2
LUC7L LUC7L2 LY6D LYAR LYSMD2 LZIC M6PR MAD1L1 MAGED1 MAL2 MALRD1 MAMDC4 MAN2C1 MAP1S MAP2K7 MAP3K1 MAPK7 MARCHF4 MARCHF9 MARK2 MAST1 MAST2 MAT2A MAX MBD6
MBTPS1 MCF2L MDM2 ME2 MECR MED11 MED12 MED24 MED6 MEF2D MEIG1 MEOX1 METAP2 METTL1 METTL16 METTL22 METTL2A METTL3 MGARP MICAL2 MICALL2 MIDEAS MMADHC MMP14 MMP24
MORC4 MORF4L2 MPG MPP7 MPRIP MRI1 MRPL17 MRPL50 MRPS18B MRRF MRTFB MRTO4 MSTO1 MTA1 MTCH2 MTHFSD MTNAP1 MTREX MYBBP1A MYBL1 MYEF2 MYH9 MYO1C MYO1D MYOM3
N4BP1 NAA40 NAP1L1 NCKAP1 NCSTN NDUFA8 NDUFAF2 NDUFC1 NEBL NECAB2 NEDD4 NEDD4L NENF NEXMIF NFRKB NHP2 NIBAN3 NISCH NKX3-1 NLE1 NLRC5 NMT1 NOL10 NOL11 NOL3
NOL4L NOP56 NOTCH1 NPDC1 NPRL3 NRBP2 NRDC NRG1 NRG4 NUCB1 NUCB2 NUCLEOLIN NUDCD2 NUDT13 NUDT5 NUP205 NUP214 NUP35 NUP93 NXF1 OCIAD1 ODR4 OIP5 ONECUT3 OPLAH
OSBPL11 OSGIN1 OTOF PA2G4 PAFAH1B2 PALMD PAN2 PARM1 PARP1 PARP2 PARP3 PBXIP1 PCBP1 PCGF6 PCK2 PCM1 PDHX PDK4 PDXDC1 PELP1 PES1 PEX11A PFAS PFKFB3 PGAM1
PGAM5 PGM1 PHF12 PHLDA3 PIGL PIGU PIK3AP1 PINX1 PIP5K1A PJA2 PLA1A PLA2G12A PLAA PLD3 PLEKHM3 PLIN2 PLIN3 PLIN5 PLPPR2 PNLIPRP1 POFUT1 POLB POLH POLK POLR1E
POLR3B POLR3E PON3 POP1 POP7 POU6F1 PPHLN1 PPM1G PPM1M PPP1R12A PPP2R2A PPP6R3 PPRC1 PRELP PRKAB1 PRMT1 PRMT2IP PRMT3 PRMT6 PRMT7 PRPF40B PRRC2C PRSS8 PSAP PSMC2
PSMC5 PSME3 PSMF1 PSMG2 PSPC1 PSPH PSRC1 PTGES PTGR1 PTK2 PTP4A3 PTPN3 PTPRU PTRH2 PUF60 PUM3 PUS1 PUS7 PUS7L PUSL1 PWP1 PYCR2 QPCT QSOX2 QTRT1
R3HDM1 RAB11FIP4 RAB27A RAB3D RAB3GAP2 RABGEF1 RACK1 RAD51B RAD54L RANBP1 RASAL1 RASD1 RAVER1 RBBP7 RBCK1 RBFOX2 RBIS RBM18 RBM45 RCAN2 RCBTB2 RCC1 RCN1 RCN2 RECQL5
REEP3 REEP5 RFWD3 RHOB RHOC RIPOR1 RNASE12 RNF168 RNF20 RNPS1 ROGDI RP1 RPA1 RPAP3 RPF2 RPL10A RPL12 RPL15 RPL22L1 RPL23A RPL35 RPL36A RPL4 RPLP0 RPN2
RPP38 RPS14 RPS17 RPS26 RPSA RRAGA RRP1 RRP7A RSAD1 RSL1D1 RSPH1 RTCB S100G SACK1D SAFB2 SART1 SCN4A SDC1 SDF4 SDK1 SEC31A SEC61A2 SERBP1 SERINC2 SERPINA7
SERPINC1 SESN2 SET SETD1A SETD5 SETD7 SF3B2 SF3B3 SFSWAP SGCB SGK1 SGSM3 SH3BP4 SH3PXD2B SHARPIN SHCBP1L SHQ1 SHROOM1 SHROOM3 SHTN1 SIL1 SIRT6 SLC10A7 SLC27A1 SLC28A3
SLC39A11 SLC39A13 SLC39A7 SLC41A3 SLC44A3 SLC61A1 SLC6A4 SLC75A1 SLC9A6 SLC9A8 SLIRP SLX4 SMARCB1 SMIM14 SMIM41 SMOX SMPD4 SNAPC4 SND1 SNRNP70 SNRPD1 SNTB2 SNX5 SOCS5 SOCS6
SORCS2 SP2 SPA17 SPACA6 SPART SPCS2 SPTBN4 SPTY2D1 SQSTM1 SRP72 SRRM1 SRRT SRSF1 SRSF3 SRSF5 SRSF6 SSB SSR3 SSR4 SSRP1 SSU72 ST3GAL1 STK4 STON2 STT3A
STXBP2 SUMO2 SUPT16H SUPT20H SUPT7L SYNGR4 SYNPO TAF1A TAF1C TAF1D TAFA5 TANC1 TANC2 TARDBP TBC1D5 TBCE TBL3 TCF12 TCF7L1 TDRD3 TECPR2 TEDC1 TEKT4 TELO2 TENT5A
TEX10 TEX30 TFDP1 TGM2 TGM7 THAP12 THG1L THOC5 THOC6 THOP1 THRAP3 THUMPD1 THUMPD3 THYN1 TIA1 TINAGL1 TIPARP TJAP1 TJP1 TKT TM4SF4 TM9SF4 TMA7 TMED6 TMED7
TMED9 TMEM171 TMEM186 TMEM62 TMEM98 TMPO TMPRSS2 TMX3 TNFRSF10B TNFRSF12A TNFRSF18 TNPO2 TOMM20 TP53 TP53INP1 TPD52L2 TPP1 TRA2B TRAIP TRIM27 TRIM44 TRIP6 TRMT1 TRMT10A TRMT2A
TRMT5 TRMT6 TRMU TRUB1 TRUB2 TSHZ2 TSLIG3A TSNAX TSPAN5 TSPO TTC13 TTC16 TTC27 TTC39A TTI2 TTLL11 TTPAL TTYH1 TUBB2A TUBB4B TUBB6 TUBGCP3 TWF1 TWSG1 TXNDC12
TXNDC5 TXNIP U2AF2 UBA2 UBA7 UBAP2 UBAP2L UBE2G2 UBE2O UBE2V2 UBR7 UCK2 UFL1 UGDH UGGT1 UGGT2 UNC79 UNG UPF3A USE1 USP18 USP19 USP48 USP5 VARS1
VILL VMA12 VMP1 VPS16 VPS53 WARS1 WBP4 WDR12 WDR13 WDR25 WDR36 WDR44 WDR59 WDR89 WNT5A WNT9B XNDC1N XPO5 YBX2 YBX3 YJU2 YWHAB YWHAE YWHAG ZC3H15
ZCCHC7 ZFAT ZFHX2 ZFP62 ZMAT2 ZMAT3 ZMYND11 ZNF207 ZNF282 ZNF335 ZNF365 ZNF513 ZNF518B ZNF638 ZNF664 ZNF672 ZNF687 ZNF853 ZNRD2 ZNRF1 ZSWIM8 ZWINT

Decreased expression (1282):
PERP CD82 HIGD1C MBL2 TST HSD17B13 ATP1A1 CD86 HEBP1 CLDN2 NUMB MFHAS1 OVOL3 TBC1D13 SECISBP2L AASS ITPRIPL1 RBPMS2 ALDH5A1 MBLAC2 ASGR2 NR1I3 TTR ONECUT2 RIPOR2
C8G CPN2 RAVER2 PRDX5 ARHGEF5 MGST3 SERPINF2 LAMB3 GALM GCAT IGF1 CACNG7 XPOT PRKCZ EBPL SEMA4G LMBR1L PAK1 CD1D TLR4 FAM186A FADS6 PIH1D1 PLSCR2 DYRK2
IGFBP4 FARP2 FADS3 KLC4 ALAS2 PHACTR4 CLMN GSN GPR55 TPCN1 JOSD2 GLTPD2 TMEM25 FAM107B NDFIP1 YPEL3 DHCR7 SNCG KIRREL1 S100A10 ATG5 AADAC MPV17L FAM47E F9
LAMA2 ANXA11 CIDEB DHDH CAB39L PTK2B RNF19A NDST1 MAP2K6 POU2AF2 AMT CPA6 COL18A1 SLC18A1 PC TLR6 LIMD2 MME KHNYN DHFR UROC1 SLC26A1 NCMAP RWDD2B FAABTP
SYT3 AGMAT OSBPL1A ERBB3 PTER THRB RHOD SLC67A1 RNF139 ALB CSNK1G2 YIF1A PREP H6PD CDA RNF128 NR3C2 ISOC1 ABCB6 CSRP3 NRXN1 FHIT TOR1A ABCG2 HMCN1
ZNF655 TSLIG1 SLC39A2 DAAM1 LIPG LDLRAD3 SERTAD2 DNTT KCTD2 PMM2 NAPRT AKR7A2 ARHGEF40 TPST2 SLC35A3 CTNNBIP1 PRPSAP1 N4BP2 ACSS3 PHF14 RAB14 FOXO3 FDXR TTYH2 ABHD2
PTGDS SEMA5B SBK1 DNAI3 MYH10 UBE2R2 OTC ALDOC NECTIN3 ALDH7A1 PMPCB ATP7B SIRT3 PRKD3 OGFRL1 GCHFR OSBPL9 MTIF3 F13B VAV2 NTRK1 RGS12 CYP2R1 GRTP1 CRISP2
ATRNL1 TYMP CANT1 ZYG11B DCT FITM1 IVD MMAB GPR12 SPNS2 BDH1 TTLL10 VKORC1 AADAT GGNBP2 SKP1 NR1H3 LRRN4 HLA-DQA1 IRAG1 KLHL21 CCS USF3 EXOC6 TMSB4X
BGN EXT1 CNPPD1 FYB2 AFP GIMD1 SHFL BCO2 PAQR7 PRKAG2 HYCC2 TMEM41A DYRK1B ABCD1 GOT2 HAGH CNDP2 SH3D19 CPN1 MIA2 DPP4 MTNR1A OXTR SLC3A1 TMT1B
SCRN2 NLRP6 TERT COL5A3 NR2F2 PAXX HEXB HECA AMFR SLC19A2 BMERB1 ITIH1 ADIPOR1 COA6 FBXO21 USF2 TXNDC17 B4GALNT3 APLP2 PANK3 LRP4 KLKB1 SLC26A4 SLC16A2 MIMS2
C17orf78 KLHL5 MXD1 COLEC12 SUCNR1 CRADD COASY ECHDC3 NKAIN4 MEA1 NGLY1 ULK2 LYPLA1 SH2D3C NWD2 INPP5B RDH11 KLHL2 DNAJC22 KGD4 ABHD3 C9orf85 TLK1 FSTL1 RAB43
SLC16A5 CFAP20 SLC1A2 DNM3 CHMP1B CCDC157 DIO1 FBXO40 AIF1 TCN2 PDP2 ZYX PRELID1 VSIG4 PPARA CFB R3HDML AGPAT2 APOA2 SLC22A7 METRN C1QA PTMS TMEM37 TGDS
STEAP2 GABBR2 KLF12 SZRD1 TDRD7 SLC35D2 TCF24 P2RY1 PFKFB1 RMDN2 SLC17A3 MANBA C1orf174 LCN12 ANKS4B TEX12 STRBP HSD17B7 IGFALS RETREG3 STX2 KMO RBBP9 L2HGDH DNAJC28
CLSTN3 CRIP1 FABP2 ACY1 NADSYN1 LACTB2 STARD4 TM4SF1 ECHDC1 SGPP2 ALDH6A1 PRKCB MGAT1 WDTC1 DPYS TTC7A HMGCR CMBL KIAA0040 TFR2 PGLYRP2 ABHD15 CREBL2 NADK2 C8A
FGFR4 C7orf57 UVRAG ENPP1 GLRX5 R3HDM2 PHKA2 SPATA6L OPTN C2orf72 RARRES2 SCPEP1 SDR42E1 CIMAP1B APOC4 CLDN3 CD5L SLC2A5 TIPE3 FCGBP MYORG INF2 CFI CHAC2 CDO1
PIP5K1C CELA1 TMEM219 SQOR IAH1 INPP5D PLEKHF2 SLC25A21 TTPA PANK1 PSD3 SPINK5 HAO1 LRIT1 CD74 SLC35A5 IDO2 APOH HACD4 CES3 TECR ATG101 MOCOS ASXL2 SLC27A5
PRXL2B ZFAND4 SCN2B SCO2 MASP2 IDI1 FAM149B1 TIPE1 GHRL TGFBR3 CD207 NUDT12 CRYGN GLS2 CBX2 PLPP3 CTCFL DMGDH FGGY CSF1R UPB1 F10 PKP3 GAS2 ADH4
PTTG1IP VTN CYP51A1 MAFB MRPL12 CHRM1 GNGT1 SLC25A16 LZTS3 APH1A D2HGDH GABARAPL1 COL15A1 BIRC2 NINJ1 HS6ST1 HSF2 SDC2 NFATC1 SLCO2A1 BDH2 ARHGAP29 ASPA TMEM205 LDLR
FTCD MTARC2 NMRK1 PPM1K FTH1 REEP6 SEC23A TMEM200B FXYD1 BHMT2 SLC10A5 XKR8 DENND5B KIAA1549 MAGIX ABCA2 SLC6A13 GSAP SELENOO IRF3 SORBS2 STARD5 SLC12A7 ZNF385C ADRA2B
RND1 P2RY13 RNF5 NR3C1 RAPGEF1 KCNT1 REPS2 SMPD2 CDKN2AIP CABYR IMMP2L CAMK4 UMAD1 SHMT1 INHBC ALDH16A1 PIGR RBP1 S1PR1 FCGRT ANGPTL6 SERPINE2 CTSC DYNLL2 ACSM5
CABLES2 TMEM259 G0S2 MMD2 BAAT F12 GNA13 XPA LGALS2 DOCK2 CRHR2 LIMS2 FGF1 MPDZ HRG ABAT EXTL1 NOSTRIN MAPK4 STMP1 ROPN1L PARD3 ZBTB44 CYB5D2 PCYT1A
MSRA NRK ENPP3 SLC2A13 PRLR LIN7A HINT2 PRXL2A OXR1 HECTD3 PNPLA8 PHYHD1 SAP30L CYB5R3 SETD3 HSD17B12 RFK FH RALGPS2 TM6SF2 IZUMO4 RDH5 C19orf12 SLC13A4 SOD3
ACOT12 ALDH8A1 MTHFD1 CYP2E1 B3GALT1 SEPSECS DGKQ ANKUB1 EPHA1 SETDB2 NFIB ITPKA SMLR1 FZD8 SP4 SYNE3 LCP1 CLDN1 LTBP4 FAAH INSIG1 MACF1 CDHR5 NFAM1 CHPT1
GSTT1 SLC46A1 HIC1 MARCKS FZD7 UBR3 CD4 MAN1A1 LIPA S1PR5 MCM10 KLHDC3 PCYT2 EIF4EBP2 CAMK1D STARD10 ATOX1 MLF2 PPP2R5A CCDC39 CPLANE1 ZNF276 APOM SCP2 DGAT2
TFPI2 ENPP6 CCNI PRODH2 RNF130 SUCLA2 TEX264 HAPLN1 SRD5A2 N4BP2L1 ACSS2 JTB TMPRSS6 ARHGAP26 DOLPP1 PTPRC AP2A2 TEC PARVA AHCYL1 SLC20A1 TCP11L1 SDC3 CACNA1E RMND5A
APOE ZFAND3 MTFR1 FBXO9 BRDT PTPRD CENPB RND2 PNPLA7 NECAP1 PLCG1 RAB1B NDUFAF6 ACO1 B2M SCNN1A GRID1 ZFYVE1 TPI1 CCDC50 COQ10A TM7SF2 RAB8A GREM2 RRAS
PDILT RDH10 TMEM170B EMC10 PKHD1L1 NIT2 SMURF2 CISD2 CDADC1 MPST CSAD CRYBG1 HPS4 IGFBP5 TRH FBXO3 NODAL BMP5 DNAJB12 DACH2 MAP1LC3A CDC50B HLF CTSS FAH
UBD TM7SF3 PLSCR4 RARRES1 PRR33 DDC OLFM3 LAD1 RIN3 MREG CYRIA LAMP2 KIAA0319 RDX CCBE1 ENPP5 RASSF5 PLEKHG6 FGD4 TNS1 PPP1R1B ZNF707 SLC46A3 DOCK8 GHITM
PRNP GATB THEMIS2 LARP1B SLC6A16 SVIP KCNK10 CD81 SLC17A1 FAM91A1 ABHD17A FMN2 PRKAR2A PDZD8 SH2D4A HOMER1 EGLN1 VAC14 MIOX PGRMC1 NUAK2 USP6NL APOC3 CYB5B SLC25A10
GPHN PMVK LMBRD2 BAG4 HOPX PM20D1 CSK SIAE GPSM2 FBXL15 IL1RAP TRAK1 ST13 SLC71A2 PKLR CIB3 SLC5A6 GPC1 PGRMC2 TRIP12 TMEM123 RORA GM2A SLC13A5 MYO9A
MKRN2OS NXPE2 SERPINF1 ASB13 TSPAN12 SEPHS2 EBP PGAP1 PTPMT1 SLC25A46 BCO1 VWA3B MAMDC2 AQP9 MARCHF2 OR52H1 TLCD2 PREX1 ATP11C RASSF8 SYCE2 CYP4V2 TMPRSS3 NT5E SORCS3
PPM1A DOCK10 MSMO1 FOXO4 NSDHL CTDSP1 SOD1 RABEP1 TIGD2 HINT3 MTMR10 ATG3 VPS9D1 RGR KIF1C SIPA1L3 ERF CLCN2 SNCA INHBA CLDN5 SH3BGRL2 LRTM1 ERBB4 SACK1F
ACY3 FRS3 CYSLTR1 TPMT HAAO TIMCC TMCO1 LMF1 ECHS1 NEURL1 DBI FGFRL1 COL14A1 HYKK APOB WWP1 SORD INPP4A PON1 STARD7 FIGN ZDHHC9 VWCE ABCA9 PPP2R3A
C11orf86 GNAT1 BCHE SNX8 NCF1 FZD4 HPD MAST3 DPYD MERTK HDAC9 VAMP3 TACR1 ARL6IP1 ACP5 MTTP HDAC11 MVB12A CLDN12 SESN3 SPATA2L GCDH ATOSA IL18 VAV1
FDX1 NIT1 TRIM24 KCNAB2 MOSPD2 RNF103 HSD3B7 BIRC6 SEC62 RAB4A FAM81A ADAMDEC1 MGAM WRNIP1 NT5C3A INPP1 RNF214 AUP1 PCCB SLC25A1 PCSK2 TMEM126B BEND7 PDXK CD200R1
MTFR1L TMEM135 C10orf62 RGS5 ACAD11 GNMT PRODH HOOK2 CTSH PDZK1 MIGA2 SPMIP2 SULT1B1 FCHO1 TMEM183A RAP2A DENND3 MYLK STAT5A PSMA4 CGNL1 DQX1 CPNE2 ZC2HC1C RNF149
NUDT4 CTSA TRIM7 GALNT17 OCLN MCOLN1 KHK C1QC PINK1 CNIH1 ASPDH IYD HEYL LRIT2 MADD CCSER2 SELENOP PXDC1 WDFY3 LRIG3 OLFML1 ABHD18 RAB30 MACROD1 SULT1A1
LIPC ZHX1 ADRA1B S100A13 TMEM35A RDH16 DLG1 NECAB1 RIPK2 TRAF4 ALDH2 TPRKB ZFAND2B KANK1 FAHD1 LRP6 TSPAN31 PNKD SLCO6A1 PCSK9 KLF1 SMAD2 ATG9A NEB PSEN2
TXN2 FBXO8 SLC10A1 GPX1 CORO7 OSBPL8 C1GALT1C1 EPHX2 RGN CAPN10 POLG FEV RNF167 URAD CKMT1B LRPPRC LAP3 PKP2 RAB5B TRAPPC8 SPSB4 C1orf115 HNF1A LAMTOR2 DERA
ANKRD33B CD180 EI24 RABGAP1L TMEM97 FAM8A1 SLC23A2 CREBRF LMO2 AGO1 ITCH YPEL5 TLCD1 IRF5 NUDCD3 GZF1 WASHC2C PPP1R21 GNS AGAP2 IMPA1 CMTM6 NUP210 DEF8 ORMDL1
OARD1 C1orf210 CEBPA CDC50A FEZ2 ZNF771 CYP7A1 USP24 PEX5 AHCY TGFBRAP1 CDKL5 MIP KDM1B CCNY ACSM1 SEC16B NREP PAOX CLIC5 BCAR3 RETREG2 TMEM120A PPDPF AQP11
PIERCE2 SLCO1C1 AGXT2 LACTB MR1 KY TFAP2B FN3K RASA2 MYO6 SLC35E2B FADS2 MIEN1 VPS29 CNOT1 SPAST NKX2-6 TESK2 SNTB1 TXNDC15 BMF PCMTD1 PCTP CTSZ CFAP100
GSDMD CENPL TXK NXT2 INPP5F ACTN4 PODN NCOA2 RANBP10 ZBTB43 PTP4A2 GALT ZG16 MRPS18A GSTZ1 TRHDE MRC1 SARDH SH3BP5 KALRN GRB7 NTN3 FGFR3 MFSD1 RNF217
SLCO2B1 GCSH CD3G ODAD3 RXRG LMOD2 DHCR24 ARHGAP42 TPK1 PJA1 ENHO GTF3C4 PIPOX VEGFA ADH5 DAGLB FOXN3 DEPDC7 GALNT9 PRSS12 DIPK2A SLC38A3 ABCD4 TGFBR1 PLK5
CA5A NIPSNAP1 TMEM256 ELK4 NCBP2AS2 CDS2 SNX20 UPP2 HGD OCIAD2 PDCD6 MTMR7 EPHB1 THEM4 POLR3G TTC23 CMAS LDLRAD2 DNA2 APOA4 HSD17B10 SIGMAR1 PCBP4 MAT2B SHROOM4
MOCS1 DTNBP1 NKIRAS2 BARHL1 ERG28 C2CD2L SFXN5 ACSL5 WNT5B PCMT1 SDHA PCSK4 PLA2R1 MANEA SOCS2 NARF SLCO1B3 SHMT2 RANBP3L ARHGEF19 MRPS24 TMEM51 NAB1 GPR180 THTPA
TAF15 GAMT TMEM278 FAT3 STXBP6 HIBCH MEOX2 TOP1MT MASP1 PNPLA1 CRYZ ILRUN BRAP PTBP3 BBOX1 INHBE ITGA1 ACBD5 XYLB MYO7B C13orf42 NCOA4 PIK3CB ALDH1L1 SYT1
FBXO22 DCXR ACSL3 HOGA1 PHYH APOC1 C19orf33 PRKACB ABHD14B SLC25A23 PRR5 WFDC2 PLA2G12B AMOTL2 GLYCTK PXMP2 CYBB NOD1 CA8 SFT2D2 PROZ AQP8 TMC7 ABCC6 ACOT13
BCAT2 PCSK6 PIGG MECOM NDRG2 HTRA4 SHF NDFIP2 UGT3A1 GGACT HAL RNF13 CCDC138 DCAF11 HYAL2 ZDHHC6 RER1 IL15 C1RL SNX9 FADS1 SIGIRR TPO AKAP1 ARHGEF6
PAFAH2 QDPR ADAP2 LRRC56 HIBADH PDE9A TNS3 SH3YL1 ADGRE1 PITHD1 NFKBIE DMAC2 PLLP LIFR OAZ1 TKFC NR2F6 XIRP1 H2AZ2 PNPLA5 WNT9A ARHGEF16 KCNN2 SPAG9 CRYM
TMBIM6 FAM227A SAP18 NADK CDH2 TBC1D20 RUFY1 TMEM86B APRT IP6K1 MARCHF8 PCDH1 UBL7 FABP1 SEC14L2 SLC7A11 GCLM RAB17 ITSN1 HARBI1 MRPL13 SIPA1L1 SC5D TCAIM TGM1
TENT4B SLC27A2 AFM PLXNB2 CXCL12 ZFYVE21 SRR

Study: GSE246053
Link: https://rummageo.com/term-search?q=GSE246053
